Perturb_8362_OE_NDV_V_SRP393109
Homo sapiens, Harmonizome dataset PerturbAtlas Signatures of Differentially Expressed Genes for Gene Perturbations

OE perturbation targeting NDV_V in hepatoblastoma cell HepG2 cell line (Study accession: SRP393109) (PerturbAtlas)

Set type: gene perturbation
Association: gene-gene perturbation associations by differential expression of gene A following perturbation of gene B
Measurement: gene expression by RNA-seq

Increased expression (100):
LPCAT1, HSPA1B, MBOAT7, B4GALT5, HSPB1, IFI27, OSBP2, RNF145, MYO1G, C11orf86, BAG3, CDK2AP2, SLC25A1, HSPA1A, NOTCH3, PRKD2, TTYH3, SF3A2, PLIN4, TGFB1, PPDPF, DEDD2, NR4A1, NCCRP1, IGFN1,
DHCR24, IFI6, FA2H, LYPD3, MUC1, RAB11B, DNAJB1, RPS6KA4, VASN, MUC2, FZR1, MMP14, WDR81, TP53INP2, HSPA8, FOSL1, CSPG4, ZDHHC8, PRR12, TNK2, SH3BP5L, MAP3K11, RTN4RL2, COL1A1, RAB1B,
TMEM259, PPP1R37, SLC27A4, TMEM132A, ENTREP3, SERPINH1, FBRSL1, NLGN2, ARNT2, CRTC1, CXXC1, NOTCH1, PPP1R13L, PDLIM7, GRIN2D, CPSF1, PFKL, RHOV, MEGF8, PAK4, SORBS3, CHPF, FSCN1, MGRN1, ADGRG1,
ST14, SLC35C1, RFX1, FBXL19, MROH6, FOXP4, PTPRS, PRPF31, TNS1, MUC5AC, HMG20B, CSNK1G2, PML, SLC12A7, PCNX3, LENG8, TAPBP, SNRNP70, CHPF2, CD276, IFITM1, ZMIZ2, MMP15, EHD2, BTBD2

Decreased expression (63):
- H2BC21 (H2B clustered histone 21)
- TXNIP (thioredoxin interacting protein)
- BIRC3 (baculoviral IAP repeat containing 3)
- PLK2 (polo like kinase 2)
- CHML (CHM like Rab escort protein)
- H2AC6 (H2A clustered histone 6)
- H4C9 (H4 clustered histone 9)
- FRMD6 (FERM domain containing 6)
- HPS5 (HPS5 biogenesis of lysosomal organelles complex 2 subunit 2)
- IL1A (interleukin 1 alpha)
- RND3 (Rho family GTPase 3)
- CLDN1 (claudin 1)
- KITLG (KIT ligand)
- SEMA3C (semaphorin 3C)
- ADGRG6 (adhesion G protein-coupled receptor G6)
- DEPDC7 (DEP domain containing 7)
- CKAP2L (cytoskeleton associated protein 2L)
- H2BC8 (H2B clustered histone 8)
- NCOA7 (nuclear receptor coactivator 7)
- RIOK3 (RIO kinase 3)
- TIPARP (TCDD inducible poly(ADP-ribose) polymerase)
- OGFRL1 (opioid growth factor receptor like 1)
- SOCS5 (suppressor of cytokine signaling 5)
- PDP1 (pyruvate dehydrogenase phosphatase catalytic subunit 1)
- PHTF2 (putative homeodomain transcription factor 2)
- FGD6 (FYVE, RhoGEF and PH domain containing 6)
- DKK1 (dickkopf Wnt signaling pathway inhibitor 1)
- RASSF8 (Ras association domain family member 8)
- TAF1A (TATA-box binding protein associated factor, RNA polymerase I subunit A)
- CPA4 (carboxypeptidase A4)
- DCLRE1A (DNA cross-link repair 1A)
- IL1B (interleukin 1 beta)
- NR1D2 (nuclear receptor subfamily 1 group D member 2)
- MOSPD1 (motile sperm domain containing 1)
- IFIT2 (interferon induced protein with tetratricopeptide repeats 2)
- LIMA1 (LIM domain and actin binding 1)
- BACH1 (BTB domain and CNC homolog 1)
- KLF10 (KLF transcription factor 10)
- CYP1B1 (cytochrome P450 family 1 subfamily B member 1)
- H1-2 (H1.2 linker histone, cluster member)
- SLC22A15 (solute carrier family 22 member 15)
- RESF1 (retroelement silencing factor 1)
- VMP1 (vacuole membrane protein 1)
- RPS18 (ribosomal protein S18)
- GADD45A (growth arrest and DNA damage inducible alpha)
- NEDD4 (NEDD4 E3 ubiquitin protein ligase)
- SERTAD2 (SERTA domain containing 2)
- ATF3 (activating transcription factor 3)
- ARRDC4 (arrestin domain containing 4)
- RPL12 (ribosomal protein L12)
- ITPRID2 (ITPR interacting domain containing 2)
- NABP1 (nucleic acid binding protein 1)
- GTF2H1 (general transcription factor IIH subunit 1)
- PHLDB2 (pleckstrin homology like domain family B member 2)
- MRPL33 (mitochondrial ribosomal protein L33)
- ETS1 (ETS proto-oncogene 1, transcription factor)
- H2BC5 (H2B clustered histone 5)
- PAK1IP1 (PAK1 interacting protein 1)
- FGF2 (fibroblast growth factor 2)
- GLO1 (glyoxalase I)
- MSANTD4 (Myb/SANT DNA binding domain containing 4 with coiled-coils)
- ARHGAP29 (Rho GTPase activating protein 29)
- CNBP (CCHC-type zinc finger nucleic acid binding protein)
